Organism: Mus musculus
Source: Enrichr library Drug Perturbations from GEO
Set type: genes differentially expressed after treatment with a drug or compound
Resource: http://www.ncbi.nlm.nih.gov/geo/

Up-regulated or higher (189):
1700123O20Rik, Abhd4, Acer2, Aip, Aldh6a1, Alg2, Ang, Ankrd34b, Apex1, Aqp1, Arl11, Arl6ip1, Armh4, Atp5f1a, Atp6v0a1, BC005624, Bcam, Bcas1, C4b, Ca12, Cab39l, Cabp7, Cacng3, Cacng7, Calr,
Cav1, Cc2d1a, Ccdc126, Cd274, Cdkn1c, Cds2, Cep72, Chodl, Chp1, Ckb, Cldn1, Cldn2, Cmpk2, Cnr1, Cpeb4, Crebrf, Crtac1, Dcaf15, Ddhd1, Dlg4, Dlk1, Dnm1, Ecel1, Ecrg4, Eef2,
Eif2ak2, Eif4b, Elavl2, Enpp2, Enpp6, Erdr1x, Esyt1, F2rl2, F5, Fam20b, Fam221a, Fbp1, Fgfr3, Folr1, Gal, Gbx2, Gcg, Gdf10, Gfap, Gh, Glud1, Gna12, Got1, Gpbp1l1, Grin3b,
Gsn, Gstt3, H2-Aa, Hcn2, Hmgcs1, Hnrnpdl, Hoxa5, Hoxa7, Hoxb4, Hoxb5, Hoxb6, Hoxb7, Hoxc6, Hoxd8, Ide, Ids, Igfbp2, Inmt, Itgav, Kcnb1, Kcne2, Kl, Kpna3, Krt18, Krt8,
Leng8, Lgals3, Lgals3bp, Lrrc18, Mal, Map1b, Map2, Mapk1ip1l, Mcm7, Mettl3, Mobp, Mog, Moxd1, Mag, Ncoa4, Ndfip1, Ndn, Necap1, Nipsnap2, Nmu, Npr3, Nudt19, Nxph2, Nxph4, Oasl2,
Ogfod3, Or2y15, Parp2, Pcdh9, Pcolce2, Peli2, Pgm2, Pnpo, Pou3f1, Prl, Prlr, Psmb5, Psmd8, Ptch1, Ptprb, Pygl, Rac1, Rap1gap, Rgs5, Rpl22, Rps23rg1, Rtl8a, Rtl8b, Samd4, Scara5,
Sec14l2, Selenop, Serpina3n, Sh3bgrl2, Sik3, Sirpa, Slamf9, Slc16a8, Slc18a3, Slc44a1, Slc48a1, Slc4a2, Slc6a1, Slc6a5, Sncg, Snx7, Soat1, Sostdc1, Spin1, Spock2, Srp54a, St6galnac2, Stat1, Steap1, Suclg2,
Tamalin, Tenm4, Th, Tmem260, Tmem267, Tom1, Trpm3, Ttr, Usp18, Vat1l, Wipf1, Zfp185, Zfp420, Zfp940

Down-regulated or lower (411):
3110009E18Rik, 6430411K18Rik, Abt1, Acot13, Acta1, Actn1, Adcy9, AI413582, AI837181, Ak4, Akap19, Ambp, Anapc13, Apoa1, Apoa2, Arhgap22, Arid3a, Asgr1, Atoh7, Atox1, Atp5if1, Atp5mc1, Atp5mc2, Atp5mf, Atp5mg,
Atp5mj, Atp6v0e, Atp6v1f, Bacc1, Banf1, Barhl1, BC002163, Bcdin3d, Bex4, Bloc1s1, Blvrb, Bmf, Bola2, Bola3, Ca4, Cabp2, Cacna1a, Camp, Cartpt, Casq2, Ccdc107, Ccdc12, Ccdc28b, Ccdc77, Ccl12,
Cd70, Cdhr1, Cenatac, Cgrrf1, Ch25h, Chchd1, Chchd7, Chd8, Chst2, Ciao2b, Clec11a, Clec2d, Cmtm5, Cnih4, Cnpy2, Cntnap5b, Coa6, Col5a1, Coro2b, Cox14, Cox17, Cox20, Cox5b, Cox6a1, Cox6a2,
Cox6b1, Cox6c, Cox7a1, Cox7a2, Cox7c, Cox8a, Coxfa4, Cplx2, Creld2, Crocc, Crtam, Cstb, Cxcl1, D8Ertd738e, Dad1, Dbi, Dctn3, Dctpp1, Ddb1, Ddit3, Dmac1, Dnajc15, Dpm3, Dynlrb1, E4f1,
Ebpl, Elob, Fabp3, Fam107a, Fam162a, Fam168b, Fam184b, Fau, Flrt1, Fmc1, Foxa1, G0s2, Gata3, Gcnt1, Rgs16, Gipc2, Gm7609, Gng13, Gpr149, Grcc10, Grin2c, H2ac10, H2ac12, H2ac15, H2ac21,
H2ac22, H2ac7, H4c8, H4c9, H6pd, Hba-a1, Hbb-bt, Hbegf, Hcar1, Hdac10, Higd1b, Hint2, HIST1H2AP, Hspa1a, Hspb1, Hspe1, Hyi, Hypk, Icam1, Icmt, Ifi27l2a, Ifitm2, Igfbp5, Il1b, Jun,
Kcnj12, Kif22, Klf2, Klf7, Klhl23, Krt10, Krt24, Krtcap2, Ky, Lage3, Lamtor2, Lamtor4, Lcn2, Lhx9, Lime1, Lpcat1, Lrg1, Lrrc2, Lsm3, Lsm5, Lsm7, Lsm8, Lsmem1, Ly6a, Ly6g6d,
Ly6g6e, Ly96, Magoh, Map3k1, Mapk8, Marchf4, Mea1, Med21, Med31, Mettl17, Mgp, Mmp24, Mmrn2, Mpp4, Mrpl14, Mrpl23, Mrpl27, Mrpl33, Mrpl34, Mrpl52, Mrpl53, Mrpl55, Mrps18c, Mrps21, Mrps24,
Mrps28, Mslnl, Mt3, Myl6, Nans, Nat14, Ncor1, Ndufa1, Ndufa12, Ndufa13, Ndufa2, Ndufa3, Ndufa5, Ndufa6, Ndufa7, Ndufb2, Ndufb3, Ndufb6, Ndufb7, Ndufc1, Ndufs4, Ndufs6, Ndufs7, Ndufv3, Nedd8,
Nenf, Neu2, Nfkbib, Nfu1, Nicol1, Nme3, Npy, Nrgn, Nupr1, Opn4, Or10ad1c, Ost4, Otx1, Oxld1, Pabpn1, Pam16, Pcbd2, Pcdhb7, Pcp2, Pdcd5, Per1, Pex39, Pf4, Pigf, Pisd-ps2,
Plac8, Plch2, Polg2, Polr1f, Polr1h, Polr2f, Polr2h, Polr2i, Polr2j, Polr2k, Ppargc1b, Ppdpf, Prag1, Prkg1, Prl2c3, Prl2c4, Prorsd1, Psenen, Pth2, Ptpn18, Ptpn21, Ptpru, Rabac1, Rangrf, Rap2b,
Rarres2, Retnlg, Rgcc, Cck, Rnase1, Rnase4, Rnaseh2c, Rnf168, Romo1, Rpa3, Rpia, Rpl24, Rpl27, Rpl28, Rpl29, Rpl30, Rpl31, Rpl34, Rpl35, Rpl35a, Rpl36a, Rpl36al, Rpl37a, Rpl38, Rpl39, Rpl41,
Rplp1, Rpp21, Rpp25l, Rprml, Rps12, Rps13, Rps15, Rps16, Rps17, Rps19bp1, Rps21, Rps25, Rps26, Rps27, Rps27l, Rtn4rl1, Ryr3, S100a11, S100a13, S100a6, S100a8, S100a9, Sap30, Scand1, Scx,
Sdhaf1, Sdhaf4, Sec61b, Selenoh, Sem1, Sema4g, Serf2, Serpinh1, Sf3b3, Sf3b5, Sfxn5, Sh3bgrl3, Siva1, Mup1, Slc25a42, Slc38a5, Slc45a1, Slc6a3, Slc6a4, Slc6a7, Slco2a1, Slirp, Slitrk3, Sln, Smdt1,
Smim11, Smim26, Snapc5, Snhg11, Snrpd1, Snrpd2, Snrpd3, Snrpg, Snx16, Spcs1, Srarp, Srcin1, Sst, Stox2, Sun2, Supt4a, Susd6, Taf15, Tbc1d25, Tbca, Tceal9, Tcf7l2, Tenm1, Tfap2d, Timm10,
Timm10b, Timm8b, Tmed8, Tmem160, Tmem216, Tmem256, Tnnc1, Tomm7, Tph2, Trappc2l, Trim62, Tssk5, Ubl5, Ucn, Uqcc2, Uqcr10, Uqcr11, Uqcrb, Uqcrh, Vamp8, Vgf, Vipr2, Vkorc1, Wdr83os, Wfdc18,
Yap1, Zfp160, Zfp52, Zfp536, Zfp598, Zfp607a, Zfp738, Zfp768, Zic4, Zmat5

Set: nicotinamide riboside 439924 mouse GSE62194 sample 3469
Study: GSE62194
